# GSE239844 4 V 0 CRIZOTINIB HUMAN

Organism: Homo sapiens
Source: Enrichr library RummaGEO DrugPerturbations 2025
Set type: genes differentially expressed after treatment with a drug or compound
Resource: https://rummageo.com/

Up-regulated or higher (1314):
UBXN4, COL18A1, VAMP2, SLC45A1, GFM2, MAN2A2, SIX5, THRA, EIF4ENIF1, LRSAM1, MIEN1, SLC66A3, GRM6, HERPUD2, RNASET2, CFDP1, ZNF506, ZNF487, NUB1, CROCC, MCOLN2, MTMR3, RRM2B, INPP5A, MAMDC2,
MIPEP, SNAI1, CEP112, CBY1, SNX8, SCAP, LAYN, RPS6KA6, MINK1, PCDHA12, DHX58, HS3ST5, SEMA3F, CTDSPL, FLRT2, H1-3, CBX7, RNF144A, BACC1, TBCD, ZNF771, ZNF738, TENT2, ACADS, C6orf15,
S1PR5, AOPEP, DCAF16, ZDBF2, ADAM9, GRID1, BICRAL, STK32C, METRN, TMEM139, MRPL10, ZNF74, SBNO1, PDK4, MXD4, SPAAR, CDC26, WNT3, FCGRT, MARVELD1, ANKRD46, CSRNP3, ZNF354C, HDAC1, CPNE2,
COBL, TRIM17, STARD3, CRISPLD2, TACC2, SIPA1L3, EMILIN2, CACUL1, AP5S1, ZBTB18, SH3PXD2B, ARHGEF17, GGN, NES, PFN2, C8orf82, CYP2S1, PSME2, MED16, SDR42E1, ZNF329, SLC39A10, HSF1, CNNM2, NCOA3,
C22orf39, ZNF250, NOVA1, CHST7, L3MBTL4, DOC2B, PUM2, IFT38, RBKS, POLDIP3, TMEM130, BKGD, HLA-C, UQCC1, UBL3, COL8A2, TBC1D22A, DGCR2, LATS2, NIPSNAP3B, FNBP1, PDK2, ZNF414, C5orf63, MRPL45,
IFNGR1, SGCE, H2AC4, NHLRC2, RTL6, STAT3, RASGEF1A, MTMR4, AKAP5, SLC7A8, NANOS1, GHDC, PPARGC1A, ZNF880, GMPR, ERLIN2, MMS19, AMZ2, POLL, TBX20, SFRP4, TNS3, TTC38, MLEC, ZNF736,
SCGB1D1, WDR11, NINL, CLN5, ASPNAT, ADHFE1, DBN1, F8A2, ALCAM, COL9A3, PLCD1, ARHGEF19, UAP1L1, METTL27, ZNF766, NCAPG, SLC43A1, TUBG2, FSCN1, PLCG2, UROS, SHANK3, DOCK1, ZNF100, RBM5,
KCNH1, FHIP2A, MKS1, BCAT1, ZNF555, TBC1D5, TRIM23, SPAG16, PCTP, DENR, MPST, RGN, TRAM1, ZNF501, SNX6, FARP1, DSTYK, EXOC7, UBE2J1, SYDE2, NOTCH1, C19orf12, ZNF585B, FGFR3, PRDX3,
RASGRF1, ERMARD, SAT2, WASHC5, POPDC1, DDX19B, FOXL2, GCLC, N4BP3, SLC12A5, ALOX12, IDI1, AGTPBP1, CRTAC1, TXNRD3, USP43, RIN3, CMTM3, WNT10B, ETNK2, NPAS1, PDGFB, CACNB1, ESYT2, H2AC11,
PACS1, CPQ, MBTD1, LETMD1, YIPF3, TXN2, CDK19, TSPAN14, VPS26A, ECHDC3, UBAC2, ARHGAP12, ULBP1, THOC5, ZNF888, ZMYND10, PHLDB2, MAPK12, CHMP1B, CCSER2, TNNT1, RNF20, NXPE3, DIS3L, APOBEC3C,
DECR2, BCAS4, SYNGR1, ZNF558, COL11A2, NAGS, UBE2E2, GUCD1, MAT2B, PPIL2, ZNF625, CRYZL1, GABARAP, GNA13, CPVL, SENP7, XYLB, PXMP4, IKBKB, NELFA, ANKRD27, ZNF514, ATP6V0A1, TNFAIP1, ASS1,
GALNT6, DCTN1, B4GAT1, SLC26A11, TIMP2, NPEPL1, MGAT5, PROB1, MUC4, SECTM1, PLEKHO1, NID1, COPG2, NUAK2, SMAD1, APPBP2, UBTD1, FKBP10, GPR34, CIMIP6, FBXL2, PABPC1, PEX2, PPM1H, ZNF320,
WIPF2, ADGRA2, KLHL7, CLIC6, PHF7, SHISA5, MARCHF6, DYSF, CPNE1, SRR, PSME1, HHLA1, FLNC, STK38, SH2D6, SELENON, MFAP2, ZNF281, TMEM106A, PCDHA11, LY75-CD302, LHX1, PROS1, ARHGEF18, OLFML3,
ANGPTL2, P3H4, IFT43, GPR161, C1QTNF6, RBPMS2, SDF2, ZNF706, CEMIP2, ADPRHL1, RNF149, NUMA1, SGSM3, CCDC170, LRRC61, DRAM1, ODAD4, FGFBP3, BAALC, CYS1, SPIDR, SKIDA1, OR10Z1, PCMTD2, RILPL1,
GPR108, DZIP3, LRIG1, SARDH, PIP4K2B, TTC7A, TMUB2, DKK3, CKB, TNS4, NGDN, FBLIM1, TPRN, MRC2, SBF2, TPPP, NXNL2, TP53I13, NPY1R, GIT1, P2RX6, STAT5B, ZNF548, KCTD20, CUEDC2,
PELI3, ACACA, RAB31, KDM3B, SHROOM2, OBSL1, PCSK4, OSBPL5, CARD10, RHBDD3, KLHL23, AGGF1, RNF38, ACSS3, ZNF500, SMG6, KCTD7, EFHD1, PAIP2B, SLC41A3, MYO1E, APOL3, STUM, NEMP2, ZNF517,
KRT39, SLITRK3, VSTM4, CRAT, PDPR, XRN2, PHC1, ZNF594, C5AR2, DENND10, HPS1, ZNF219, MFAP3, HMGCR, SLC25A1, CAMKK2, CCDC117, RPSA2, LZTFL1, FAAP100, TAB1, ZMIZ2, ZNF28, VMA22, FSTL3,
FBXL20, KIZ, A4GALT, CYGB, HADHB, ABHD8, KDELR3, LY6D, NTNG2, CFAP57, PSAT1, ZNF418, SLFN12, SLC25A42, LIFR, TXNRD2, ETFB, YPEL1, LRRC34, TVP23C-CDRT4, MED24, FGFR4, ATP10A, TXNDC15, RAB40B,
APOL1, QKI, TCTN3, ZNF503, B4GALT5, RGS12, OGFOD2, KIAA0930, RBL2, ANXA11, SCN2B, ZNRF1, MAPK1, CDH24, CDS2, PLCL1, ANKK1, ATF4, PDLIM1, RUFY2, DISC1, ANGEL2, ANKRD36B, C14orf93, ZNF726,
SUSD3, SDCBP, NLRP4, CD302, ADAMTSL5, SCRIB, CFAP99, PIK3AP1, COX15, EMC10, LANCL1, SETD1B, ABTB1, CLTCL1, CALCOCO1, HIRA, ZNF70, PSAPL1, C5orf24, CERK, RANBP17, LIN7A, LPAR5, STON1, BPIFB1,
GTPBP1, TCF7L2, ZNF543, CFAP157, GNB4, CASC3, GCNT4, SLC30A1, NIPAL4, GTF2IRD1, SYNGAP1, FBXO6, DOK4, USP22, TACC1, CCNJL, DUSP10, ZFP3, SLC22A23, PACSIN3, PYCR1, TM4SF1, JAKMIP3, AMOT, MSL1,
DVL2, DNAH5, OPLAH, ACBD3, PHYHD1, FDXR, FOXK1, GSTM4, NLN, CUL7, PCDH18, XBP1, CAMKK1, HERPUD1, SPEF1, ZNF850, CYTH3, C10orf88, HOMER2, ZXDB, ZNF572, CEP15, TSPAN18, L3MBTL1, MBD4,
ZNF816, DIABLO, MGST3, PLEKHA1, XRN1, CFAP43, ABCA3, FOXRED2, OSGEP, NXN, STK16, PLEKHO2, TGIF2, TAOK1, MICU1, ZNF875, SPECC1L, ZFP28, THSD1, BCLAF3, CXCL14, PLEKHA4, HBP1, PLSCR4, ARF5,
PHETA2, DAG1, HFE, RAB3IL1, TBC1D17, SLC25A34, PPIL6, NPPC, ZNF83, PDE6A, VIRMA, NSMF, RNF185, GNPDA1, CTBP2, MAP2K4, SEMA4F, ARMC2, SMARCC2, LOC102724560, INSYN2A, MPP2, ARHGEF25, SUFU, F8A3,
ELOVL2, NPPA, ASNS, TESC, FIG4, CRYGS, HLTF, BLVRA, GALNT9, PCYOX1, IKZF5, DLK2, P4HA3, STX7, BCAM, TIAM2, RNF5, IGFBP4, SMOX, GSTT2B, PEX26, VAT1, METTL15, LIMD2, STRADB,
HS6ST1, TMEM82, ADCK2, ALDH1L2, ACRBP, TMEM169, DUSP3, TIGD3, TEX29, SH3BP1, SLC25A29, TPCN2, PTGR2, ANKRD40CL, SLC26A6, PRTG, ASCC1, FZD9, ZNF300, LLGL1, NSMCE1, DEGS2, ARL5B, FBXO44, H2BC9,
ARVCF, ABRAXAS2, TPPP3, ZNF391, KCNK15, VPS33A, MYO18A, LZTR1, C1GALT1C1L, FAM50B, COQ5, LOC102724428, TCTN2, CPT1B, FBLN2, RNF130, OPHN1, ZNF665, ITGA2B, FOXE1, SUPT6H, ALDH3A2, TMCO6, CEBPA, OBSCN,
VHL, PTGES2, NDRG3, ANKLE2, INCA1, ARRB2, PRXL2C, BBS2, DNAAF11, CHCHD10, APEX1, TCEA2, THBS3, SNRNP35, LTBP4, PPT1, PHOSPHO2, PSG4, ERO1B, ATG10, NUFIP2, MOSPD3, SERINC3, GRN, SARM1,
ARL4A, CSTF2T, MGAT5B, SLC16A2, FBXL4, CREBRF, FOXO6, LRRC41, SPIRE2, POLDIP2, PPP2R2C, LRRC24, MGMT, FOXJ1, CLPX, CYSRT1, H2BC4, DPY19L4, NOD1, BROX, KCTD2, LDHD, KSR1, ADCY9, GNAI2,
ANAPC16, TMEM184B, CCDC154, PTPRC, PRR36, NEK11, TRAK2, METTL17, BBOF1, LGI3, SNED1, BMP8B, RMND5A, SRGAP2, RENBP, LPGAT1, WNT3A, IRX2, SERINC1, OGFR, MMP17, ZCCHC24, WDR6, FOXD1, RETREG3,
CPEB3, TMEM43, CRIP3, FLYWCH1, FAM3B, TTBK2, THEM6, LYPD5, GALK1, GTF2H3, AGBL5, LY6E, MTG1, CAPN5, UNC119B, SLC48A1, EIF3L, NOTUM, BTG2, MYORG, NRCAM, BLTP2, ACO2, PCBD1, EDN1,
ZFP14, IFT20, NAT14, USP30, SFSWAP, ZNF570, SLC47A1, EXOC3, SMARCC1, DGCR6L, TPM2, OAT, SNX17, SNAP29, FLT1, ZNF655, SH3TC1, SLC44A5, QARS1, ZFP82, TMEM121, CD40, ERGIC3, APOBEC3B, ANKS1B,
ZNF470-DT, RAB5C, ZNF284, DDX52, ARHGAP9, ATP6V1C1, RNF181, LPCAT1, PLXNA1, OTX1, FGF18, NCK1, ZNF233, PRTN3, CTDSP2, CCT6B, TMEM268, PTTG1IP, HACD4, TMED2, FADS2, SIPA1, CDH23, BABAM2, PGAM2,
PLCH1, MPZ, TMEM52, SIRAL2, KBTBD7, PTH1R, PDZD4, C4orf54, ADGRG6, MAN2B1, MLLT6, SPOCK1, BTN3A1, CTSL, CYB5R3, NKX6-1, COL25A1, RNPEP, CRISPLD1, NAIP, PRKAR2B, PDIA5, KLRG2, SAMD4A, KRT16,
GJD3, SERF1B, EPHA7, AP2B1, WDFY2, STX6, SIRT5, XPNPEP3, SLC44A2, REPIN1, ACVRL1, SWAP70, MAPK8IP1, LIMCH1, RND2, ZNF830, MTRFR, RASSF2, PRORP, MORF4L1, AKR1A1, TPRG1L, PKDREJ, GAREM2, PTRH1,
SPATC1L, APOE, PYGO1, VPS28, ZNF385B, RAB9B, HTR1D, DENND3, BTN2A2, VPS36, CPNE7, FBRSL1, CDCA7L, ATXN3, HSD11B1L, PCGF2, WIPI2, GKAP1, PLD2, ZFTA, PPM1E, PRRX1, HSPA1L, KIF3C, GPR156,
ATF7IP2, PRRT4, TMEM8B, HYDIN, VARS2, NBR1, TMEM94, COX6A1, EZH1, DALRD3, STXBP6, ZDHHC16, DOK7, CDNF, PISD, PXYLP1, IQCE, NR1H2, RAD51D, C2orf42, DOCK10, FBXO27, RHOBTB1, GLT8D1, H4C15,
UNC50, C2orf76, TOB2, IGF2BP2, ZNF704, LAMA5, RGS10, ZNF696, RNF34, MYH9, N4BP2L2, OTUD1, ITGB2, LRRC27, FAM114A2, FLG, EPM2AIP1, SLC27A1, FHAD1, SLC38A3, TM9SF2, FN3K, ADAMTS8, PEX5L, ACBD4,
MLXIP, CWC25, UNC13D, AFAP1, CCDC102A, COL27A1, STRADA, SSBP4, PNRC1, IQCB1, IL11RA, UBLCP1, PLCD4, HDAC7, BRAT1, SPMIP8, SPNS1, LRMDA, PRXL2A, MARCHF5, NUDT4B, PRKCI, MYL9, WDSUB1, TOGARAM1,
PPP2R2D, HEXD, SRRM3, ACLY, NPHP4, MUC5AC, ZNF235, WSB1, IL17RC, DNMT3L, CCDC127, PCDHAC2, ROPN1B, DNMT3B, TMEM200B, CST7, CLSTN1, ZNF573, SOX13, HCFC1R1, N4BP2L1, PREX1, NCOR2, COQ8A, TMEM216,
DDIT4L, NIPSNAP2, CEBPZOS, IQSEC1, MLPH, DRG2, ABLIM2, SULF1, SGK3, ITSN1, PXDN, AMZ1, L2HGDH, FAM204A, UCN, CABIN1, TMEM205, NEURL1, ZNF253, FBXL16, CYP27A1, PPM1M, NEK3, KCNF1, SLC11A2,
PARD3B, WDR59, ATG14, ECHS1, ZNF808, CALB2, LAMP1, GAB2, FAM114A1, TMEM44, JMJD1C, ZCCHC8, TMEM101, SEC23IP, MOGAT3, AP4M1, ENPP4, SLC46A3, SREBF2, STX11, GALNT11, NT5DC2, DIP2C, RBBP9, IL12RB1,
ZNF660, TMEM120A, SYT14, TSPOAP1, SERTAD4, FAM120B, COA3, EREG, NISCH, MAFA, LRIG3, SLC2A6, TFDP2, HSD17B8, ST13, CERCAM, GAL3ST1, LRRC32, EXOSC1, SMIM43, MAF1, IFI35, ZFP2, JAGN1, NAGA,
CYP11A1, MRPS16, DDAH2, ADAMTS7, RASL10B, CASP7, COASY, WHRN, CHCT1, DGAT1, NKAIN1, COLGALT1, HORMAD2, MED30, CYB5D2, EPOR, PAPSS2, BLTP3A, SNAP47, NKX3-2, POMT1, ZNF879, SLC22A15, BMERB1, ADAD2,
EIF2B1, SBK3, MYLK, DNAJC4, AP5Z1, DDIT4, ACADSB, UBXN7, EXOC6, UBE2G1, CNNM3, SOCS2, RTL10, ADAMTSL2, SLC4A11, TMEM123, DNM1, ICAM2, SDC2, PITX3, TTLL7, PALM, ZNF33B, ANXA2R, OLFM1,
TTYH3, SFXN4, LYNX1-SLURP2, PHETA1, UNC13A, PIGZ, CILP2, ZNF345, FBLN1, ZNF114, DCTN4, SUSD2, CPT1A, ZNF34, MLLT10, RAB40A, KLC4, PYROXD2, ZC3H7B, ACVR2B, IDE, RXRA, DNAAF5, MAP1B, ZNF350,
OSR2, LASP1, LURAP1, CDKL2, SEMA6C, REEP3, CNTNAP1, RASSF4, GP1BB, DEPTOR, FAM228B, ANKRD6, CGNL1, RXRB, ABHD14B, AIFM2, SGSH, WNT6, KCTD17, MYO1F, EXOC3L4, GNA12, PDCD4, SUN2, UQCRC2,
PLXND1, H3C7, WDR70, TTC12, ARMCX4, DDX17, FBXW4, CCDC43, TATDN1, FLOT2, DCAF6, KIRREL1, FHL2, ZIC2, SERAC1, PEX12, HEYL, NDST1, FCHO2, CERS4, ZDHHC8, RNF208, ZNF256, TMEM145, HRCT1,
ZNF610, TRAF4, PTDSS2, ZKSCAN7, CXXC5, RGPD6, TPRA1, ASPSCR1, ZNF701, PCCA, FOXD3, MEGF6, ABCD4, JDP2, SYNGR2, ZSWIM8, FBXO7, KCNH7, ZNF502, SLC15A4, SIGLEC14, RFNG, CFAP300, DTD2, PRRX2,
DHTKD1, PLCB3, TNNI3, TBX1, PLPBP, SYBU, MANBAL, XPC, NAB1, WTIP, ELAVL2, JRK, TP73, MYOZ3, SLC1A4, NPHP3, NMNAT2, AKR7A2, TRIM61, LAMC1, SEC24C, PPA1, TNKS2, NAA80, FLNB,
FAM53A, RRAGD, DAD1, COG8, NR2E1, LY96, NDUFA2, TAF9B, ZDHHC4, NAV1, INPP5K, HGSNAT, GNA15, TCEA3, RNF10, ZNF207, SLC25A39, NF1, WDR48, ABHD4, EEF1AKMT3, MOB1A, EEF1AKMT2, TYSND1, PLPPR2,
COL6A2, GDNF, LYNX1, IMPDH1, SPPL3, AMOTL2, PI4KA, PATZ1, ZNF528, HIC2, ZCCHC14, MMP12, NAPRT, PREPL, CRLF2, OGFOD3, RASGRP2, GOLGA3, COL6A1, MAGI1, SOCS4, TKT, FZD2, GPLD1, CSF2RA,
GRINA, NEXN, CASZ1, GNG4, JOSD2, STAT5A, TDRP, FREM2, ZCCHC9, CCDC92, BTN3A3, TCF12, CLIP2, DBNDD2

Down-regulated or lower (1442):
DNAH11, ZNF384, TAF7L, S100A13, ITPKA, ABCC9, BICD1, MOGAT1, SLC35F4, RXYLT1, COQ10A, LONP1, SCFD2, S100A11, GALNT3, TTC19, ITGA2, SSU72, GRPEL1, PEF1, PFDN2, SOX9, BCKDHA, LIAS, MRPS35,
SERPINB2, PCDHB12, MILR1, ANGPTL4, GPNMB, WSB2, BLZF1, OTUD3, SMAD4, MYO3A, CCNQ, PRKAB2, BEX5, SIRPA, LIN7C, KIF7, AP5M1, HMGXB3, H2BC18, DGLUCY, DHDDS, PCDHGA8, PTGS2, VILL, DDB2,
NDUFC1, LMNA, STK26, FGF5, CSAG3, H2AC20, RPRD1A, PPY, CSRNP1, MAPKAPK5, CAPRIN2, RAB5IF, LRWD1, PLP2, COX19, SRD5A2, WDR20, TENM4, ACSL4, GDAP2, EIF4G3, DKC1, TCEAL2, PDK3, LCMT2,
MGST1, LSG1, KLHL9, INTS13, BCL11A, KLRF1, POLR2B, MEF2A, KLHL38, TAS1R3, BLID, INO80C, ALKBH5, HERC2, SRCAP, FAM111A, GOLT1B, HELQ, CASP8, ARMC7, FBXO42, QTRT2, ARID2, RBBP8, CARNMT1,
SETD7, VPS50, YBX3, C3AR1, DEFB103A, SPRED1, IDH3A, DRC12, ZNF837, SLC9A7, NECAP1, ARPIN-AP3S2, FLAD1, MAML3, SYT9, DOK5, ARPC3, AK4, TNNI2, TRRAP, CCNT1, SEC11A, PRPS2, RALB, RIOK3,
ANKRD37, ZNF678, CNTNAP2, TRIM47, SLC37A2, NDUFAF1, CLASP2, CEPT1, TTC4, KLHL2, SHTN1, ARID5A, CFAP96, CPTP, ATAD3B, RRN3, NCAM1, H3-7, IL18R1, UFC1, ACP6, MAGOHB, ZNF593, ADH1C, SPRR2D,
LLPH, TNPO3, UBE2F, ARMC9, GNB1, KIF21A, BORCS8, CAMK1D, IFT74, FABP6, RPA4, BNIP3, SNAPC3, ITGB3, STC2, BHLHE41, HSBP1L1, H2AC21, OR2T11, PIAS2, NDUFS5, SEPTIN11, SMIM12, AP4E1, PPIG,
PCSK7, DEFB4B, IL1RN, CSRP3, NOAZFP, LRAT, ATF5, B4GALT2, PRKCQ, ARHGEF2, DDX41, TEK, RAP1B, KRTCAP2, CXorf49B, ZCCHC4, IRF3, DDX23, ACER3, TMEM131, TIPE3, TEDC1, CTR9, FGF11, PCDHGB5,
PIGA, TUBA4B, B4GALT6, RHOG, TP53RK, BRD1, CCT8, CDK11B, BCL11B, SLC25A5, DPP10, RMC1, SVIP, MRPL53, FUBP1, RASSF8, XRCC3, KLC3, FAM174B, CDKN2A, VAV3, RABGGTB, SNX25, PALB2, ACSL5,
OAS3, MTCH2, RGPD2, DMRT2, FOXJ2, KIF1B, ASB2, ZC3H18, RPGR, NDUFB1, TAB2, IRS4, EEF2KMT, IFFO2, FAM222A, SELENOW, YTHDF2, PDPK1, CYP4F11, CCDC88C, ZNRF2, BRICD5, TTC23, RMDN3, UHMK1,
CDH19, CTSK, SLITRK2, EMG1, UBA6, NKRF, ABHD2, FBXO11, ZDHHC21, COASY, PMAIP1, C8orf34, SERTM2, UBE2N, MMP1, BCAP31, DDX11, GCHFR, HAUS6, KPNA6, NKAIN3, OARD1, GALE, ZNF276, ARHGAP28,
LOC112694756, S100A9, CDIP1, PTPRK, INSIG2, NUP98, GPR176, ARL17B, ORMDL1, POLGARF, GATA6, FAAP20, RER1, MSANTD3, IRAK4, TNFSF11, USF1, FOSL2, ZNF654, SNRPN, TOR3A, UBE2A, GON7, DTD1, PSMD6,
DOK3, HOOK2, NECTIN1, DESI2, TIMM17B, VPS45, GPATCH2, NLGN4X, CACNA2D3, EPHB1, YARS2, NAT10, BCL9L, NETO2, SIK3, GLIPR1, ASH1L, SLTM, SIMC1, PRDM8, INTS12, ARHGAP6, ZFR, SMAD2, SMC5,
MDGA2, PHC2, BCAS2, MYSM1, C1QL3, PRRG1, VPS53, S100A6, IGSF1, FOXA2, TGFA, PRSS2, EXOSC6, GRIA4, HIF1A, PPP3R1, SURF6, TMEM140, ASRGL1, SLC6A17, PPAN-P2RY11, RTN1, AQR, POC1B, LANCL3,
DACT1, GMEB1, NDUFV3, RAET1L, PCNT, RTL9, DMRTA1, HSPB8, SPTA1, RASGRP1, MDH2, LRRC37A3, TARBP2, PRKCA, HLF, LPCAT2, FBXO21, SIRAL1, PRMT6, RRP36, PHACTR3, CNOT6, USP5, DNAJC24, AIMP1,
PRR12, CHD9, KLHL8, CSDE1, ZCCHC2, F3, S100A10, PLAAT1, BTBD3, PGK1, PAM16, HNRNPDL, SLC16A14, SLC25A14, GTF2A2, NIPAL1, BLOC1S1, TMPRSS15, ZNF613, POMGNT1, LAMA4, ADORA1, RBM8A, DCP1A, PRCC,
PNPO, PAPOLA, TWF1, MPV17L2, VEGFC, ZNF35, CNDP2, GEMIN7, TBC1D30, TPD52L2, GRB14, LRATD2, MEP1B, MINDY4, MAP10, NALF2, PLIN4, ELOVL6, PDLIM7, DNAJC11, RPL17-C18orf32, SMG1, AEN, PPP4R4, RHOC,
PGP, IKBKG, ASTE1, TAF13, XKR8, WDR53, ATG2B, FBXW7, DLC1, NDUFA9, GMPPB, PRICKLE3, EYA2, SRPRA, SLAIN2, DLGAP1, SYT8, EFCAB11, LYSET, STIP1, PCDHB6, FOLH1, HCFC1, DCPH1, GNAO1,
PRKRIP1, CEP135, FERMT1, CLCN5, RPS6, RGPD5, GTF2E2, MAPK6, B3GALT5, MAP9, TIMM17A, HUNK, VPS39, TMSB15B, NDST3, MRPL17, KICS2, MRPL55, KIF20B, C3orf70, PLEK2, SLC35E1, LAMB3, CALM1, NRXN3,
CFAP210, NARS1, ZBTB11, CEP170B, RYR3, ARFIP2, KCNJ15, ZNF280C, PLCZ1, NAP1L2, BMP2K, CHORDC1, RRP1B, TUSC1, MYO1B, MNAT1, MECOM, ZFAT, DCK, RAB3IP, LAMTOR2, SSH1, SPRR2E, FDX2, NBEA,
ZNF839, GRSF1, ZNF778, AGBL1, SECISBP2L, RPP25, C6orf141, MT1X, LRIG2, NBPF12, CELF1, AIM2, HIPK2, SNAI2, ZNF326, RPAP2, SNURF, MRPL20, NOC2L, YKT6, SPATA21, CPXCR1, ADIPOR2, ISLR, PI3,
MXD1, ITGA5, DNHD1, NUP54, YAF2, ZNF324, PTPN21, PCNX2, DUSP9, ZNF143, TXNDC17, C8orf48, BRINP2, ZNG1E, IRAK1, FAH, TESK1, PKNOX1, TAGLN2, GREB1L, ARPC1A, ZNF165, KCTD8, TYW1, HMOX2,
TPMT, XXYLT1, CCND3, MYCBP, ZNF592, SLC2A5, LDHA, ERMN, HNMT, C1orf54, ARID4A, BNC1, IER3, FMNL3, SLC25A4, CEP104, AP1S1, UBE2Q1, GART, PRSS21, TSR2, LEF1, MSX2, ERG, PLOD3,
KLRC1, VMA21, CSF2, FGFBP1, DHX15, ZDHHC3, F8A1, NDN, ELOVL1, TRIM26, SMIM10L1, GALC, MRGPRX2, TXLNA, TUBA4A, GSKIP, ENAH, COA8, LDHC, MACROD2, BRK1, S100A2, RORA, GABRA2, LTAP1,
ALOXE3, EIF4G2, HSD17B11, PCDHGB4, CAMK2N1, WDR4, MBD1, HIVEP1, ADD2, CDC42BPB, NID2, MRPL1, CA9, BMAL2, TTLL8, MFSD2A, TUSC3, SRP72, STRN4, DFFB, HTATSF1, PTPRT, PCDHB11, SPRR2F, CSTB,
ARHGEF11, CNOT4, IZUMO3, PNRC2, TIMM21, RNF4, PRRG4, MIX23, SLC26A7, LDB2, FAM120C, ZNF81, FZD1, MIGA1, ELMO1, BRIX1, MTA2, NBPF20, PKM, TEX12, STAT4, ARFRP1, TFRC, FOSB, ZNF761,
PPARGC1B, SLC4A1AP, MRPL39, NCBP1, P4HA1, GBE1, GPR19, RBFA, APTX, TSPAN8, APAF1, TXK, STIM2, GRID2, SHOC1, KTI12, DDX59, PHF6, CARD19, TCHP, OTUD7B, SLC30A7, CLOCK, RPS6KB2, LETM1,
SPRN, NAV3, PRRC2C, KNOP1, PLEC, ATP5F1A, CHI3L2, MEIS2, CLSTN2, MRPS21, MARS2, GTPBP10, AFF2, CMPK1, USP38, GRIN2A, RHNO1, CP, SLC35F2, SLC25A13, PPM1A, SYNGAP1, TCTA, CCM2, NAP1L4,
STBD1, ZBTB39, ZNF101, YRDC, SDHAF1, SH3KBP1, CDKN2B, ATP1A4, CIMIP2C, ENOPH1, YY1, HLA-DRB5, KDSR, TENT5A, ANKRD9, IL1R1, DRC2, NAA30, TDP1, GLRX5, PPIC, THEM5, ASAH2B, DOT1L, TENM1,
FEZF2, FZD9, FASTKD2, DENND4C, MUL1, DYRK4, PLEKHG4B, IER2, MTMR1, ARPC2, INTS11, CENPB, TXNL4A, REXO2, RLF, GMDS, TRABD, TRIP11, C1orf50, SELENOI, KRT13, TSPAN7, PPP1R3F, EXOC5, ACOX2,
ARL14, LRATD1, MAPRE2, MIOS, NUDT19, SPATA7, PLAA, ATP2B1, TIMM10B, FRRS1, PRPF3, CNTNAP3B, UPF3B, MFN2, TOPORS, SERPINB3, RASD2, FEM1C, DGKZ, ARK2N, FAR1, CUL4B, YDJC, METTL13, TPGS2,
TLCD3A, USP17L7, CSTF3, RERGL, CSTA, GPATCH11, TOX3, DYNLT3, HUWE1, SDAD1, ADAMTS3, DCAF10, TIPIN, ZNHIT6, FXN, UGP2, RBM14-RBM4, USP7, NUDT8, ATN1, SARS1, NFX1, SCPEP1, NOP2, EML5,
KLC1, ULBP2, CYREN, NGRN, PHLDA1, LPL, DENND4B, ETV1, C1orf159, RPP14, GNL2, TIMM8A, UBL4A, KLHL20, IFNE, DYNLL2, COX17, KLF10, OTULIN, ADGRF5, DNTTIP2, CNTN3, MEIS1, SGPP1, DPEP2,
IFI44, CNTN4, GPS1, C21orf58, H3C13, VBP1, TTI1, SLC35C1, SLC10A5, LRIF1, AKT1, SLFN13, PGM1, IQCC, GPR82, ZPLD1, MAP2K1, HYI, ICAM3, KLLN, SMAP2, CCDC85B, TEC, JARID2, ZNF30,
SLC27A3, SMPX, ZBTB35, PFKFB4, CNTLN, TECPR2, ZBTB21, ZC3H11A, RPS6KA4, CCNK, RAB1A, M6PR, GPR27, MBTPS2, GJB3, SCMH1, CARD6, REPS2, DIPK2A, KLHL4, PTEN, B3GALT1, GFPT1, CADPS, TEX36,
SERPINA1, HERC5, ZP3, CD63, TAF12, CCDC90B, CD58, INIP, DVL1, MID1IP1, EPHA3, QDPR, ASB7, TTC39B, WDR90, DCAF1, CAMK2D, SCAF1, PPARG, DPF3, TSSC4, PHRF1, COMMD8, EPG5, CAPZB,
FAM91A1, DICER1, MRPS30, HS3ST3A1, SNRNP40, TMEM200A, DUSP6, PRDM6, PGBD2, SHISAL2A, GORAB, HPRT1, PANX1, FAM153A, DUS4L, PTCD1, PLK3, LRP8, PPP2CB, CDK8, UBE2E3, RPS2, LOC102724023, BSCL2, CTU2,
ARHGAP44, GABRB2, JMJD7, JKAMP, DDIT3, TIAM1, PLPPR3, MRPS34, EIF1AD, SERTAD1, THSD7B, PRLR, FOXI3, TIMP3, CLCF1, CCDC137, ST6GAL2, INTS6L, CREG2, CDYL2, FAM110C, SLC19A2, NUDT11, GNPDA2, CDKN2D,
THUMPD3, MYBPH, HMOX1, BRD10, PTPRR, AFG2B, TNNC1, VPS4A, XK, C1orf52, ATG101, TMEM26, FRMPD4, GNL3L, MRPS11, CHAC1, GSPT2, ATP6V0B, CFAP20DC, RUSC1, SLC75A1, C11orf24, IRX6, OTUB2, ANXA10,
RNF168, WDR55, ZDHHC14, PWP2, ICMT, ATP6AP2, ENO2, C11orf58, TP63, TMEM192, TRIM68, TERF2IP, TFIP11, KBTBD8, LSM10, ATG16L1, DOK6, DYM, RASSF7, SRRD, CPOX, P4HB, ACTR3B, FAM78B, GON4L,
CCDC9B, LEMD3, BRAF, TAOK3, ISOC1, EMC7, F13A1, PLPP4, PCYOX1L, SAV1, SENP5, MPZL1, SLC25A44, IFITM10, EXTL3, RIOX1, PFKFB3, PNPT1, NAMPT, BHLHE40, C1orf122, PARP4, PTHLH, ANKZF1, HIGD2A,
GPR50, SLC18A2, IPPK, XYLT1, FERRY3, HIGD1A, PXK, FAM20B, HAX1, GRIPAP1, CCNB3, NOTCH2NLB, ALDH1A3, HDIP1, NAXE, CSF1R, PI4KB, CCND1, RBMX2, SRRM1, DEFB4A, GLIS3, CYCS, ASTN1, BCL2L15,
BCL2L14, HEATR3, CDH11, ISM1, PDIA3, PPP4R3A, CXXC1, MTHFD2L, ARL6, LGALS9C, TRAPPC6B, MLANA, PRSS48, FAM162A, AUTS2, SACK1A, GPAT3, CHD4, SRSF8, ZMPSTE24, ZNF746, DHRS7, POGK, EED, RAB28,
ATP9B, ONECUT2, YLPM1, TRMT61A, ARSH, ARHGAP45, FTSJ1, REPS1, ZMYM6, EEF1AKMT4, PRG2, KRT6B, PTPN11, SSR4, CLASP1, UTP3, DOK2, FIP1L1, RRP8, TNFRSF12A, APEX2, JADE3, THAP10, SERPINH1, ATP5F1D,
SURF2, SETBP1, PLAUR, PTPN22, C15orf62, PUSL1, CD200R1, SAMD9, TPBGL, BAG5, ZNF324B, TMCC3, TIA1, SH3GL2, EFNB2, CA8, IL36R, MNMIP1, RNF41, ISG20L2, TMEM47, LZIC, S100A8, VPS18, PDE11A,
NFKB1, SH3D19, TLK1, SEPTIN9, B3GALT6, ELP2, DAAM2, GPATCH4, CNPY2, CCDC171, ZNF598, SMAGP, VEGFA, DLG1, NUDT4, TMEM117, DRD5, UBXN11, GPR68, ASIC3, SFMBT2, HKDC1, STX1A, ERGIC2, HRAS,
ST8SIA5, KCNH8, MAP3K9, RFPL4B, DGKG, SERPINB7, SOCS6, ZDHHC17, GSTM1, GRIK5, FBXO45, MCTS1, MINAR1, EMC8, TMEM138, RCHY1, ABCA12, ZFYVE21, HS3ST3B1, MRM2, TFCP2L1, CA10, MICOS10, NOL4, TIFA,
PREB, ATP5PF, GNB2, PITPNC1, DGUOK, RPL15, FZD8, RNF115, IL33R, CASK, PABIR2, TPI1, ZFHX4, RMP24, H1-4, PPFIA4, HDAC9, ZNF92, BEND5, HILPDA, RAB21, DNAJA3, LIN54, ELOA, MRPL51,
ATP6V1F, RIC8A, ARX, PIK3C2A, SEC31A, RSBN1, TARS1, ALMS1, CINP, PHLDA2, MARS1, MED21, PRKD2, RBM15, CAPN15, RBPMS, SAMD9L, RFLNB, C2CD2L, MBOAT2, ARRDC4, PORCN, SPRYD3, KIF26A, PTK2B,
SLC9A1, MMP10, SLC16A3, TLNRD1, S100A14, MRPL16, ATP5MJ, C1GALT1, ANTXR2, AP4B1, NHSL1, A2ML1, MAGEH1, SLC25A22, VLDLR, KDM4D, EYA4, ESM1, AHR, INKA2, SLITRK6, LRRC7, CPLX1, FKBP4, ARK2C,
CA14, CFAP73, TRMT10A, KIAA1191, RTTN, VAT1L, RBM33, GATD1, UQCC4, SRGAP2B, SGMS1, FOCAD, UTP11, MACF1, TRMT13, EHD3, RAB33B, RRAGA, FYRD1, CCNE1, HSD17B4, EYA3, WDR91, PRSS58, DDX24,
SDHAF3, BTBD7, PTGR3, ANKRD17, GDF11, KLHL42, PLEKHG4, ZNF800, SEC11C, ZNF721, DSCAM, ZC3H4, KRT6A, BBOX1, SLC25A33, RNASEH1, BTBD19, ZNF195, ELL2, KCNS1, MARK3, CWC15, NDRG1, NLRP14, USF2,
LRRC8D, LAS1L, ZNF185, NRDE2, RANBP2, PPA2, SAA2, PMP22, EPHB4, MTOR, FAM219A, ARF4, PPP1R7, C21orf91, NQO1, KCNN2, ZNF557, NOX5, DPM3, PRIMA1, ABCC3, RCAN1, PAQR4, CKMT1A, KLHL21,
TMED1, FECH, PIK3C3, EMC6, SH3BGRL3, SERPINB8, SGCB, GSTCD, FAM234B, NAPSA, ALKBH2, FMN1, ZSCAN29, VPS72, CISD2, ZNF398, KATNAL2, DSEL, TXNL1, REXO1, TFR2, GPR137C, ANKRD42, POLR3K, NCR3LG1,
DCBLD2, NFXL1, PLA2G12A, GRM7, AKAP11, HBB, HS3ST1, SLCO5A1, SLC35F3, MBD4, CPSF2, SIKE1, RAD9B, C6orf89, NUBP2, CHAC2, IL1RAPL1, NR2F1, FAF2, SETD3, PPP2R5C, MATN4, ACER1, TTC8, BUB1B-PAK6,
IGSF9B, MACROH2A2, WDR7, MAOB, EDA2R, HEPH, RNF138, YY1AP1, VCF2, KDM4B, LAMTOR5, FCRL4, RPUSD4, RAG1, TMEM79, PRR32, PRSS12, RPS6KA5, SEC24B, COA4, MRPL57, RELCH, POU3F3, SLC44A4, SENP1,
MMP28, MALL, HMGA2, BRCC3, ULK4, KDM4C, TUBGCP5, ROCK1, PYCR2, YARS1, WDR77, LINGO2, MRPS18C, ZNF41, WNT9A, EIF4E, BTBD6, S100A1, BTN2A1, E2F4, ZNF407, RUMY3, REP15, PIP4K2A, OTOGL,
DRD1, PCF11, PEPD, BTBD10, PBX3, TRIP12, ADNP2, PSPC1, SRFBP1, PPFIBP1, SLC43A3, CCNI, WNT5A, URB1, GYS1, SH2D3A, KITLG

Study: GSE239844
